Organism: Homo sapiens
Source: Harmonizome dataset Carcinogenome Chemical Perturbation Carcinogenicity Signatures
Set type: small molecule perturbation
Association: gene-small molecule perturbation associations by differential expression of gene following small molecule perturbation
Measurement: gene expression by L1000 assay

Increased expression (22):
E2F2, UBQLN2, SQOR, NR1H2, PRR15L, MYBL2, NOTCH1, CHMP6, VGLL4, ABCC5, CARMIL1, TATDN2, PPP1R13B, RRS1, CXCR4, LPAR2, DDX42, CHN1, KIF14, CEBPZ, ECH1, TIAM1

Decreased expression (24):
- LDHD (lactate dehydrogenase D)
- DNM1L (dynamin 1L)
- IARS2 (isoleucyl-tRNA synthetase 2, mitochondrial)
- SLC35F2 (solute carrier family 35 member F2)
- ZNF586 (zinc finger protein 586)
- EGF (epidermal growth factor)
- MAPK13 (mitogen-activated protein kinase 13)
- HERPUD1 (homocysteine inducible ER protein with ubiquitin like domain 1)
- CDC20 (cell division cycle 20)
- PLEKHJ1 (pleckstrin homology domain containing J1)
- CD58 (CD58 molecule)
- HSPB1 (heat shock protein family B (small) member 1)
- CASP7 (caspase 7)
- TIMM9 (translocase of inner mitochondrial membrane 9)
- DSG2 (desmoglein 2)
- HMOX1 (heme oxygenase 1)
- MAP4K4 (mitogen-activated protein kinase kinase kinase kinase 4)
- RFC2 (replication factor C subunit 2)
- SLC7A5 (solute carrier family 7 member 5)
- RINT1 (RAD50 interactor 1)
- RNFT1-DT (RNFT1 divergent transcript)
- TLCD3A (TLC domain containing 3A)
- RPAP3 (RNA polymerase II associated protein 3)
- PDIA5 (protein disulfide isomerase family A member 5)

Gene set: CRCGN012_HEPG2_24H:M06
vinyl acetate 1.29 um perturbation at 24 h in HEPG2 (Carcinogenome)
